Organism: Rattus norvegicus
Source: Enrichr library Drug Perturbations from GEO 2014
Set type: genes differentially expressed after treatment with a drug or compound
Resource: http://www.ncbi.nlm.nih.gov/geo/

Up-regulated or higher (198):
AA799804 AA800750 AA892146 AA893105 AA893612 Acox1 AI639076 Akap12 Akr1a1 Akr7a3 Aldh1a1 Aldoa Amd1 Aqp1 Asl Atp1a1 Atp1b3 Atp6v0c Btg1 Btg2 C3 C4b Calr Canx Capns1
Ccl20 Ccng1 Cd24 Cd74 Cdh16 Cdo1 Cebpb Cebpd Ces1f Cited2 Clu Cox4i1 Cox6a1 Cox8a Cryab Csrp2 Ctbp1 Ctdsp1 Ctsl Cubn Cxcl1 Cxcl10 Cyb5a Cyp2c23 Cyp2d2
Cyp2e1 Cyp4a8 Dao Dlst Dnaja1 Dusp1 Eef2 Egr1 Ehhadh Errfi1 F3 Fga Fgb Fgg Gadd45a Ggt1 Gnai2 Gnas Got1 Got2 Gpx1 Gpx3 Gpx4 Grina Gss
Gstk1 Gstm2 Hadha Higd2a Hmox1 Hpd Hsp90aa1 Hsp90ab1 Hspa1b Hspa5 Hspa8 Hspb1 Hspd1 Hsph1 Hyal2 Icam1 Ifitm3 Il4r Irf1 Itgb1 Jun Klf6 Klf9 Klk1 Lcn2
Litaf LOC100363434 LOC100365106 Rab11fip5 RT1-T24-4 Lpl Ly6al Lyz2 Map1lc3b Map2k2 Map3k1 Mapk14 Mat2a Mgp Mif mt-Co3 mt-Cytb mt-Nd4 Ndufb8 Ndufs8 Nfkb1 Nfkbia Nucb1 Odc1 Pabpc4
Pdha1 Pdk2 Pim3 Pla1a Plin2 Pnrc1 Por Ppia Ppp2cb Ppp2r5a Prdx6 Psap Psmb2 Psmb4 Psme1 Ptms Ptpn1 Pxn Rab11fip3 Rack1 Rbp4 RC_AA875032_AT RC_AA875097_AT Ren Rgcc
Rhob Rhoc Rpl10 Rpl17-ps1 Rpl28 Rplp0 Rplp2 Rps8 Rps9 RT1-A3 RT1-CE16 RT1-Cl Rt1-ec2 RT1-A S85184 Sdc4 Sdcbp Sds Selp Sgk1 Slc19a1 Slc22a2 Slc34a1 Sod1 Sod2
Sod3 Sparc Spp1 Sult1a1 Taf10 Tnfrsf21 Tpm1 Tsc22d1 Tuba1b Tuba1c Tufm Txnip Txnrd1 Ubb Ubc Ucp2 Ugdh Ugt1a5 Uqcrfs1 Vim Vmp1 X05472 Zfp36

Down-regulated or lower (235):
AA799448, AA800849, AA852046, AA891737, AA892248, AA893082, AA893260, AA893493, AA894207, Abcd3, Acaa2, Acat1, Actb, Actg1, Acy1, Agxt2, AI007824, AI230256, AI639043, Aldh6a1, Apom, Arf1, Ass1, Atp5f1a, Atp5f1b,
Atp5f1c, Atp5f1e, Atp5if1, Atp5mc1, Atp5mc2, Atp5pb, Atp6v1a, Atp6v1d, B2m, Bax, Bsg, Calb1, Cd59b, Cd63, Cdc42, Churc1, Clcnkb, Clta, Cltc, Col1a1, Comt, Cox5b, Cox7a2, Coxfa4, Cpd,
Crtap, Ctsh, Cycs, Cyp4a3, Dab2, Dbi, Dcakd, Ddah1, Ddt, Decr1, Decr2, Defb1, Eci1, Egf, Eif4a2, Eno1, Ezr, Fabp3, Fabp6, Fh, Fmo1, Fth1, Ftl1, Fuca1, G0s2,
Gabarapl2, Galm, Gapdh, Gatm, Gclc, Gclm, Gde1, Gdi2, Ggh, Gls, Glul, Gpd1, Grhpr, Gsta3, Gstp1, Gstt2, Hao2, Hba-a2, Hbb-b1, Hmgcs2, Hnf4a, Hnrnpa2b1, Hnrnpa3, Hsd11b1,
Hsd11b2, Hspa9, Idh1, Idh3g, Igfbp5, Itga1, Itm2b, Kcnj1, Kcnj16, Kyat1, Lamp2, Lipa, Rps2-ps44, Hbbl1, LOC100359613, Eef1a1l1, LOC100361879, Rps18l5, LOC100363106, LOC100365443, Micos13, Zfp106, Cox6b1, Rpl23a-ps20, Lrp2,
Ly6c, Mdh1, Mdh2, Mep1a, Mgll, Mgst1, Mgst3, Mpc1, mt-Atp6, mt-Co1, mt-Nd2, mt-Nd5, Mt2, Mtch2, Myl6b, Myl9, Nat8b, Ndufb2, Ndufb3, Ndufc1, Ndufc2, Ndufv3, Nedd4, Nphp1, Nudt4,
Pah, Pcbd1, Pck1, Pdp2, Pdzk1, Pgam1, Pgk1, Ppp1cc, Ppp1r1a, Prdx1, Prdx3, Pter, Pth1r, Ptma, Rbpms, RC_AA818025_G_AT, RC_AA859680_G_AT, RC_AA874926_AT, RC_AA900503_AT, C5h1orf210, Bkgd, Tmem59, Sult1c2al1, Akr1c3l1, Sult1c2a,
Pdxkl1, Rgn, Rida, Rpl11, Rpl12, Rpl18, Rpl18a, Rpl27, Rpl27a, Rpl35, Rpl39, Rpl5, Rpl8, Rpl9, Rps11, Rps15, Rps15a, Rps17, Rps21, Rps26, Rps29, Rps4x, Rps5, Rps6, Rps7,
Rpsa, RT1-Ba, RT1-Da, S79304_S_AT, Sdha, Sdhaf2, Sec62, Selenop, Sfxn1, Slc16a1, Slc22a1, Slc22a25, Slc22a6, Slc25a11, Slc25a3, Slc25a51, Slc4a4, Slc5a2, Naglt1, Sord, Sostdc1, SPINK3, Spink1, Spp2, Sub1, Suclg1,
Tcn2, Tmbim6, Tomm20, Tpi1, Umod, Uqcr11, Vps29, Ybx1, Ywhaz, Zfp36l1

Gene set: methylprednisolone rattus norvegicus gpl85 gds965 chdir
Study: GDS965
